Organism: Homo sapiens
Source: CM4AI KOLF21J CRISPRi Gene Perturbation Atlas, Harmonizome

Up-regulated genes (315):
KAT14, DOK1, TKFC, FGF22, SLC26A4, SHBG, SCN2A, LY6G6D, RPS6KA4, GLCE, CD248, SNX13, NTF4, EMILIN1, SLC32A1, PBDC1, ENDOV, TEX11, TSSK3, LOC107986837, GRIN3B, LHX1, RIGI, CHRNB4, CDK6,
ENTPD2, SASS6, CTSK, LRRC55, H2BC14, PDE1A, AADACL3, DNAJB14, GATA5, KCNJ11, BTBD18, SYN3, LPIN3, FJX1, C1orf167, SMCO3, CXCL14, LSM8, THSD1, DIPK1A, RPGRIP1, RPAP1, ADRA1A, MMP16, SERPINA5,
SNRNP27, SPACDR, ADCY9, ZNF615, KIAA2012, MINAR1, VASN, VPS37B, KCND1, RNASE1, CDKN2B, SPSB1, COL8A2, DNAJC28, PCDHAC2, ECE2, SNAPIN, CD9, LMO2, SIRPA, SUMO4, GRHL1, TIPIN, XK, CYP2C19,
STXBP4, TMC2, CYP26A1, TMEM204, AURKC, LRRC38, ZNF449, PCDHA13, CALCOCO1, POU5F2, KLHL13, RANBP6, GABRA2, OR13A1, TULP1, PEX12, LTC4S, SLC25A41, TGFB1I1, NOXA1, CYP4X1, SMKR1, STT3A, MYO16, KCNH3,
DPYSL4, GP1BA, PTTG1, NLRC3, FTSJ3, TEDC1, SPHK1, SPHK2, ZNF345, GORASP2, CD34, C11orf52, ACMSD, CYB5R4, ABCB1, TCIRG1, NPAS1, RAB9B, CAMK2G, TNFRSF4, PRMT2IP, EML3, GRIA4, DLX4, C9orf43,
SPHKAP, FBXL15, TYMP, ENDOD1, LRRN4, SIRT2, NMRK1, PIP4P1, CCL15, SNTG1, GAL3ST4, POM121L2, CSAG3, PNLIPRP2, IRF9, ST8SIA4, TRIM77, FMO3, NFATC1, TEX22, EGFLAM, ELMOD1, TNN, GABRG1, ADNP2,
CYP7B1, PSKH2, GPR3, LGR6, SERPINE3, FLRT3, CR2, ZNF623, ZNF841, PPP1R3C, SAMD4B, TTC3, PLCB1, UBE2R2, NOC3L, C16orf86, FMNL1, PNMA3, GGA1, MSR1, IGFBP5, ALDH5A1, ABHD15, GSDMA, IFIT5,
NHLH2, AANAT, STK32A, DST, GRHL3, S100A1, TMEM86B, GCNT3, TCEAL1, MIA2, NICN1, KCNJ10, RASAL1, GLE1, C1R, SERF1B, PROK2, CA9, ASB16, ANGPTL4, ABCA6, ANKRD33, ESRRG, PRR22, TMEM17,
ELN, CSF1, PTPRN, TTC5, ZFTRAF1, LCMT2, SPDYE17, RPH3AL, DCAF6, FBXO48, CYP4Z1, BHLHA15, CITED2, SAXO1, FOXD1, PGAM2, BET1L, ZCCHC12, HSPB8, DNAH10, ASPM, CAVIN1, STPG4, PTAFR, PTGS2,
SERTM1, SUSD5, CD52, AKAP3, SLC44A4, SLC1A2, HAPSTR2, NPIPA5, RNF222, SPTLC1, CDH8, IRF1, SPX, NOTCH2NLB, TBX6, ACCS, C1QL1, MRGPRX3, OR2A5, STKLD1, GREB1L, BMP8B, EXOC3L1, POC1B-DUSP6, MROH6,
CAPN11, MYO1G, DLL3, TAFA5, TMEM86A, GADL1, ANKDD1B, TRMO, DXO, ORAI3, CPXM1, SCAMP3, SLC25A20, NOD1, ING4, ALKAL1, VMAC, IFI6, USP54, PNMA8B, BRME1, STARD8, MSANTD7, MELTF, IL11,
OOSP1, HAAO, CIITA, DEPP1, CXCR5, ATP8B4, HLA-DOB, SLC46A3, SCUBE1, CYGB, ALX3, NBPF20, TSPAN16, MCEE, ARHGAP9, HBQ1, TMEM74B, GLIPR1L2, SCGN, NECAB2, ZNF598, PCDH12, SFTPD, COG5, DEUP1,
TRIL, DUSP8, HAP1, ZNF488, ARHGAP20, RGPD5, GJC2, TUBGCP6, POPDC3, PCDHA12, PLEK2, SCARA5, MGAT3, OPRM1, RPH3A

Silenced gene: EIF3J
